# CPC010 HEPG2 6H-799264-48-5 mls-0425609-10.0

Organism: Homo sapiens
Source: Enrichr library LINCS L1000 Chem Pert
Set type: genes differentially expressed after treatment with a drug or compound
Resource: https://clue.io/

Up-regulated or higher (49):
- NR0B2 (nuclear receptor subfamily 0 group B member 2)
- OR10J1 (olfactory receptor family 10 subfamily J member 1)
- RREB1 (ras responsive element binding protein 1)
- HNRNPR (heterogeneous nuclear ribonucleoprotein R)
- KAT8 (lysine acetyltransferase 8)
- CYLD (CYLD lysine 63 deubiquitinase)
- FSCN1 (fascin actin-bundling protein 1)
- RARB (retinoic acid receptor beta)
- LMO4 (LIM domain only 4)
- HTR5A (5-hydroxytryptamine receptor 5A)
- MVP (major vault protein)
- CHMP4A (charged multivesicular body protein 4A)
- PMPCA (peptidase, mitochondrial processing subunit alpha)
- GPD2 (glycerol-3-phosphate dehydrogenase 2)
- EHBP1 (EH domain binding protein 1)
- NRCAM (neuronal cell adhesion molecule)
- NCAPD2 (non-SMC condensin I complex subunit D2)
- AHCYL2 (adenosylhomocysteinase like 2)
- RPA1 (replication protein A1)
- NPEPL1 (aminopeptidase like 1)
- RTN3 (reticulon 3)
- NTRK2 (neurotrophic receptor tyrosine kinase 2)
- REEP4 (receptor accessory protein 4)
- PMP22 (peripheral myelin protein 22)
- ST3GAL6 (ST3 beta-galactoside alpha-2,3-sialyltransferase 6)
- NSUN6 (NOP2/Sun RNA methyltransferase 6)
- NPBWR2 (neuropeptides B and W receptor 2)
- CCNB2 (cyclin B2)
- SKIC2 (SKI2 subunit of superkiller complex)
- CDK7 (cyclin dependent kinase 7)
- ABR (ABR activator of RhoGEF and GTPase)
- HSPG2 (heparan sulfate proteoglycan 2)
- TBC1D1 (TBC1 domain family member 1)
- KCNQ2 (potassium voltage-gated channel subfamily Q member 2)
- ZNF33B (zinc finger protein 33B)
- DLEC1 (DLEC1 cilia and flagella associated protein)
- ALDH18A1 (aldehyde dehydrogenase 18 family member A1)
- PRPF18 (pre-mRNA processing factor 18)
- HOXB9 (homeobox B9)
- PPP1CA (protein phosphatase 1 catalytic subunit alpha)
- NR0B1 (nuclear receptor subfamily 0 group B member 1)
- NOX4 (NADPH oxidase 4)
- NFKBIE (NFKB inhibitor epsilon)
- HUNK (hormonally up-regulated Neu-associated kinase)
- ANKRD10 (ankyrin repeat domain 10)
- NR4A3 (nuclear receptor subfamily 4 group A member 3)
- PNLIPRP2 (pancreatic lipase related protein 2 (gene/pseudogene))
- ACTB (actin beta)
- ADCK2 (aarF domain containing kinase 2)

Down-regulated or lower (33):
HCG4B, ASMT, DNAJC22, BAHD1, ADCY2, CDKL5, CACNB2, ARID3B, CHD9, HADHB, BNC2, MROH9, ADGRE5, BABAM2, BIRC3, ADGRB1, RAB11FIP2, CASKIN2, NMT1, OXCT1, HTR3A, EAF2, CBFA2T2, NTRK2, BUB1,
CRIM1, BBX, DDR1, CROCC, FOXJ3, ATXN7L1, CEP97, ARHGAP25
